MCF7 PIRARUBICIN 1ΜM 24H
Homo sapiens, Enrichr library Sciplex Drug Perturbation Signatures 2025

Set type: genes differentially expressed after treatment with a drug or compound
Resource: https://jaspar.elixir.no/

Up-regulated or higher (497):
FNBP1, GLG1, SLC7A2, ZC3H4, EIF5, CERT1, AEBP2, CUEDC1, DMAC2L, CERS6, MBNL2, SLC35D2, RBM3, KIDINS220, RPL37A, PIK3C2A, NR6A1, UBL4A, NXNL2, HMMR, CHD4, KIF5B, STC2, RPS3, MAP4K4,
RAD23B, SULF2, ATMIN, RNMT, TTC28, DOCK8, PSMA4, TMEM64, RNF150, SENP1, SLC25A29, ZKSCAN1, KIF13A, LRP1B, AHCYL2, TRIM4, MROH1, MED13L, DCAF10, PREX1, TAOK3, PUM1, SETDB1, ATP5F1A, MAP3K7,
CASK, MAPKAPK2, KAT6B, DSCAM, DDB2, MACF1, JAK2, GNA14, PSMA7, GMDS, NOTCH3, ATRX, YIPF4, COX5A, LOC102724023, PTMS, TBCK, PIGN, RBBP6, MYO9A, RPS8, MGAT4A, FZR1, CALCR, RRM2B,
FXYD3, RPS7, NBAS, M6PR, MRPL13, PLIN3, DNAJB6, SURF4, DNM3, NEK8, ERC2, TRIP11, RPL7L1, GAPDH, CATSPERG, ASTN2, HDAC8, ERICH1, ELOF1, SNX29, TUBA1C, LARGE1, CSNK1A1, FXR1, BTAF1,
KRABD5, JARID2, EVL, PRKD2, RPL3, RPS17, CSNK2A2, LIN9, ENTREP1, SERGEF, GLCCI1, GREB1, EI24, ADAMTS19, NHP2, ARF1, ELAPOR1, RPS6KA2, VEZT, TOB1, NRIP1, STK38, CALM2, RPL8, LPCAT3,
EEIG1, WDR70, SSH2, PPFIBP1, RSL1D1, S100A11, SOX4, ARHGAP24, GPRC5A, CSDE1, TMEM131L, BASP1, TMSB10, TMPRSS4, ABCA12, VPS4B, PTPRE, ROBO1, OAZ1, PATJ, UBE2N, PHF14, RPL6, CA2, ARID2,
USP24, COG5, ABR, SHISA5, UBL3, BRD2, MYO10, NUMA1, SMG1, ARID4B, TAB2, NBEA, PHACTR2, SCUBE2, AAGAB, CYFIP2, SYTL2, FRMD5, DNMBP, ACVR1B, IRX3, SEMA3C, ATXN1, CLEC16A, NIPBL,
DZIP3, WASHC4, CCND1, DCAF7, THAP4, HSP90B1, GALNT11, ARF3, ASPM, MDM2, ALKBH1, LHPP, SLC4A7, DDX24, PSMD1, ARSD, FBXW11, IFI6, STAT1, KMT2C, CXXC5, COX7C, S100A10, SERINC5, BANF1,
PRRC2C, IP6K2, CENPF, GXYLT1, GSE1, ZFAND3, KIAA1217, LONRF2, PKIB, TMOD3, ACSL3, KDM4A, UBE4A, DDX10, SMARCC1, REV3L, ITGA2, BCL2, SREBF2, ATOSA, NSMCE2, USP45, RBPJ, CTNNA3, METTL15,
SNX27, AOPEP, RPL15, SERP1, NAV2, TASOR2, PRR11, RAPGEF2, PPM1G, ULK1, APBB2, RALGAPA1, KRT19, MAST4, ACTG1, CHD9, ZNF217, UBTD2, PRLR, RPL32, GALNS, THRAP3, SEC62, NUFIP2, FMN1,
MDGA2, ANKRD11, HSPA1A, NCOR1, ZNF609, LMBR1, NPM1, STK39, PABPC1, SPATA17, CD2AP, HMGCS1, MLLT3, MARK2, SCAF8, PAAF1, PEBP1, LAPTM4A, RPSA, TM7SF3, CTTN, CELSR2, MB21D2, MOGS, CDC42BPA,
NOL10, RPL19, RERG, MAP3K1, ARHGEF3, INPP4B, TFAP2A, TMSB4X, NECAB1, HSPA5, PITRM1, PCF11, USP8, GSK3B, WDR43, IGFBP5, EEF2, USP34, MINK1, HSPB1, PHLPP2, NUCKS1, TAOK1, TRAPPC9, BACE1,
REST, ESPN, WDR44, ATP2B1, CHURC1, GRINA, RPS6KA3, ITPRID2, ENO1, H3-3B, MRS2, KIAA0825, NUDCD3, KRT18, ABL2, TMEM131, G6PC3, MAPK10, PRKAR1A, PSMG2, MYLIP, NCOR2, PTBP2, ZNF407, TAX1BP1,
NCOA3, CDC37, RPL34, PSMD2, MRPL43, KAZN, PARD6B, COX6C, PTK2, VTA1, MEIS1, CTIF, KDELR1, NARS2, EML4, DNAJB14, PRKCA, HEATR6, TSPAN14, OTUB1, QSOX1, LAPTM4B, CAND1, ASCC3, NR2F2,
GLRA3, RNF26, SAMD12, HDLBP, NHSL1, PKN2, DENND1B, MTCL2, CLDN4, PPL, DSPP, NKTR, THEM4, HSP90AA1, COBLL1, TCEAL4, TOP2A, COX7A2, NFATC3, TPT1, MAP4, UBE2E2, NIN, PTEN, CPNE3,
ST3GAL1, UBE2E1, RPS27L, SORT1, IGSF1, IARS1, YJU2B, PPM1H, HERC1, ZNF75D, NT5DC3, FOXC1, RPS2, KCNJ3, CDPF1, NBDY, MYOF, TOP2B, XBP1, ANO6, HYCC2, RET, PAFAH1B2, GNPDA1, TMEM260,
NEBL, ZNF875, PIK3CB, GOLGB1, PRKX, COMMD1, SACK1B, RHPN2, EHMT2, TRIO, CENPE, SEL1L, NRP1, UBR2, ZC3H13, TULP4, SETX, KDM5B, ATP1A4, AKAP9, TOP1, OSBPL8, MAPKAP1, TXNRD1, UBR3,
KITLG, KPNA2, GNA12, CAMKK2, TRIR, COL4A5, HDAC9, CNNM2, ARID3A, PANK3, AVL9, MKI67, MARCKSL1, PPM1D, DDAH1, MYCBP2, PARP4, SHROOM2, RPL7, LRRFIP1, BATF, GOLM2, RPL18, CCDC83, GTF2F2,
UBE2H, SLC12A2, FTH1, ATAD2B, JAK1, SPTBN1, AURKA, HS6ST3, CSNK1D, BCL2L1, FOXJ3, ARL6IP1, PTPRK, PPP1R13B, TRAPPC12, VPS53, CMBL, THSD4, CDV3, EFCAB14, CDC42BPB, TBC1D8, CELF1, TNFRSF10B, KRT8,
RPL13A, ZNF121, LRRC1, CADM1, SEPTIN9, SSBP2, MED23, MLPH, IARS2, FUT8, ABHD2, TMEM164, VAV2, RPS14, RPL39, WASF2, DNAH14, MRPS18B, WDR5, NINJ1, CCDC146, MAP7D3

Down-regulated or lower (499):
TGFB2, HOOK2, VMP1, WDR59, RFC3, WDHD1, TRAP1, LMNB1, MCM6, SF1, CDC45, ABHD17C, WWOX, SLMAP, CACNG4, MCM7, POLK, CCDC47, NUP107, RYK, RFWD3, NDUFA10, MTIF2, TNRC18, SRSF4,
BTBD7, GINS1, CPSF2, MED27, KSR2, NSD2, NEMF, MASTL, PITPNA, CDK5RAP2, CTNND2, SPECC1, CNKSR3, GATA3, TLK2, YWHAE, ADCY1, MUC1, SUCO, NACC1, NCKAP5, ACTN4, IL17RA, SLC38A1, FDPS,
SUCLG2, RPL29, TEAD1, RPN1, BCAS1, LSM4, DHTKD1, ALCAM, RPS6, DNA2, RPL35A, SMC1A, AGPAT2, RFX7, SRSF10, GTF3C2, ZHX2, MYH9, GAB2, HACD3, GNPNAT1, PLXDC2, CLSPN, ANXA2, SMCHD1,
RPS5, MYBL2, GLYR1, MIS18BP1, COX8A, ERBB3, SUPT16H, POGZ, SPNS1, CLASP1, DIDO1, RPS6KB1, GPATCH8, CENPP, GPHN, SKA2, TPI1, ZNF398, INSR, DMXL2, LARP4B, WWC1, EMP2, TMPO, ZBTB4,
SEC23A, MSI2, FAM168B, XRCC6, METAP2, SYNGR2, ABCA5, AGR3, PPIL2, POLA1, EPHA6, NPAS3, KANK2, BRD4, SLF2, GRHL2, SSH1, SLC3A2, AP1G1, DEK, RBL1, ADIPOR1, SLC39A6, SIPA1L3, DTNA,
SUCLG1, MYO19, EPCAM, ZSWIM5, RPLP2, H1-10, DIAPH3, SLC24A3, HELLS, PCBP3, PDSS2, UBE2D3, KNTC1, CDC73, XRCC2, KPNB1, GSPT1, AGR2, MACROD2, SET, MAP4K3, RPS18, SPPL2A, GTF2I, PLEKHA5,
JMJD1C, FAM193B, SHTN1, CAMTA1, NFATC2IP, EXOC4, BAZ1B, UNK, LNX1, DDX56, TGOLN2, CTSA, CLSTN1, POLA2, EHMT1, NEMP1, TNKS2, TBK1, TADA3, SLCO3A1, SPIDR, TRPS1, KCTD3, TPD52, CYB561,
CANX, NFX1, KIF11, EIF2AK2, RPRD2, RAB33B, CAMK2G, NCAPG2, TK1, VDAC2, IDH2, RERE, SLC35E3, NOS1AP, TRPM7, CRTC1, MED13, CCDC170, CCSER1, MRTFA, PMEPA1, ZER1, MSH2, DIAPH1, ITPK1,
SND1, MTOR, PRR14L, RAD51B, HECTD1, TPBG, TTF2, NFAT5, RMND1, SFXN1, TLK1, TMTC2, H2AZ2, CBFA2T3, INO80, SRGAP1, PPP2R5E, MYO5C, TRIM33, MELK, PALLD, DHDDS, FANCM, LLGL2, HIVEP3,
HIP1, PUM2, GPD2, FANCA, NLK, MCM4, DPYD, KDM2B, DICER1, MZT2A, XRCC5, RABL6, LDLRAD4, EPB41L5, ZRANB3, PACS1, GOLGA2, TTLL10, UGDH, FANCC, PDXK, MRNIP, TPST1, TANC2, SPTSSB,
NAALADL2, TFF1, FLNB, NUDT5, NT5C3A, NUP155, PDS5A, SPG11, BRD3, BARD1, TBC1D9, MCM3AP, PDE8A, ADNP, TUBB, AGAP1, GLI3, SVIL, CHD1, PPIB, UBE2D2, TIAM2, GART, USP32, GSTCD,
RPLP1, VTI1A, CPT1A, ZFR, ENOSF1, LRIF1, PRMT2, UGGT1, SLC4A10, PBX3, RBFOX2, PPDPF, SIDT1, BRCA2, BRIP1, HMCN1, CBX5, RAN, MBD5, CENPB, NUP153, ASXL1, XPO1, MALRD1, SNX5,
CLSTN2, CD9, CFDP1, BCAS2, MZT2B, PTPRJ, ADGRV1, MCM8, SCAPER, FBXL18, RDH11, H4C3, LRRC20, SMYD4, TRIM37, DCAKD, DENND1A, ESR1, GNB1, GFRA1, DNMT1, RAPH1, SOS1, TMX1, VPS54,
NOLC1, AK1, EPHA7, GTF2IRD1, TRIM44, CLPTM1, ATG10, SIPA1L1, SCAI, GPR137C, R3HDM1, GNAS, KDELR2, FANCI, HSPA9, PUS7, NCAM2, FRYL, ERBB4, CASP8AP2, ANKRD17, DLG1, NUP205, HIF1A, ATAD2,
PHYKPL, FNBP4, MSH3, EEF2K, CFAP44, EVI5, BRI3BP, PAFAH1B1, SPIRE1, ETF1, NELFB, UBR4, WAPL, DYNC2I2, RAD51C, USP15, PRKDC, TBC1D9B, CDR2, CD151, EXOC6, NAA35, PRKG1, CAMSAP2, AGAP3,
DENND4C, KDM3B, TAPBP, RPL27, FARS2, DOCK7, UBE2M, HAT1, PSMC3, TENM3, H2AZ1, GNGT1, NUP214, SF3B3, CYBA, DYNC1H1, ASF1B, EVPL, RPL30, NUP160, PAWR, RPS21, FAU, BRCA1, LDLR,
DPY19L4, STK10, NASP, EPC1, POLR1A, DOCK1, LRRC58, PKMYT1, AUTS2, BRWD1, AURKAIP1, UBC, MAZ, BDP1, RNF168, CAPZB, BCAS3, PANK2, RHOBTB3, P4HB, VRK1, RABEP1, SYMPK, HUWE1, RAD23A,
MAP3K20, RBM39, TMEM223, TPM4, DAAM1, IGF1R, ZMYND8, TUBA1B, MAP3K3, KRIT1, PARD3, ZNF367, RNF115, ANKRD13D, TAF15, MTHFD1, PAICS, LARP1, POLE2, RSF1, RPL7A, CTPS2, ZNF236, TFRC, PCNT,
SMG7, CCNY, GPC6, SLC25A19, UBA2, SLC44A2, RALA, ESRP1, EPB41L2, PPM1E, ELOVL1, PGRMC1, MMS22L, TRIM24, PPP2R2D, GMPS, RPN2, TUBD1, KCMF1, TSEN2, PKM, RPL31, SLC20A2, ZFHX3, NRF1,
PPP4R3B, CADPS2, TTC39C, THRB, ABCC5, ZDHHC20, PRKCE, SMIM44, STARD13, PTPRG, CEP350, MECOM, RNF216, SYNE2, ADPGK, CUX1, AREG, CILK1, CLIP1, TACC1, TPM3, TCOF1, TBL1X, RAB10
